BRD-K59753853_-666_MCF7_6.0_h_10.0_um
Homo sapiens, Harmonizome dataset LINCS L1000 CMAP Signatures of Differentially Expressed Genes for Small Molecules

Set type: small molecule perturbation
Association: gene-small molecule associations by differential expression of gene following small molecule perturbation
Measurement: gene expression by L1000 assay

Increased expression (14):
1060P11.3, ANPEP, BANK1, CCN3, CXCL12, H1-2, H2BC8, JCHAIN, MAN1A1, PON2, SERPINE2, SLC25A14, TBC1D9, VAV3

Decreased expression (16):
- ALOX5AP (arachidonate 5-lipoxygenase activating protein)
- BACE2 (beta-secretase 2)
- CD9 (CD9 molecule)
- DPT (dermatopontin)
- F13A1 (coagulation factor XIII A chain)
- FCGBP (Fc gamma binding protein)
- FN1 (fibronectin 1)
- PLTP (phospholipid transfer protein)
- S100A2 (S100 calcium binding protein A2)
- S100P (S100 calcium binding protein P)
- SOBP (sine oculis binding protein homolog)
- SPINK1 (serine peptidase inhibitor Kazal type 1)
- SRPX2 (sushi repeat containing protein X-linked 2)
- STK39 (serine/threonine kinase 39)
- THBS4 (thrombospondin 4)
- TIMP3 (TIMP metallopeptidase inhibitor 3)
